Gene list: Dexamethasone-150 mg/kg in Corn Oil-Rat-Liver-1d
Species: Rattus norvegicus
Database: Enrichr library DrugMatrix
Set type: genes differentially expressed in rat or human cells and tissues after a compound
Resource: https://ntp.niehs.nih.gov/drugmatrix/

Up-regulated or higher (322):
Mrps23, Atp6v1f, Ak2, Uox, Pttg1ip, Pex11a, Babam2, Cox7b, Bach1, Pet100, Cidea, Lrp11, Lcat, Psmd6, Lamtor2, Rdh16, Park7, Sds, Tmem38b, Psma4, Nherf1, Rnasek, Isyna1, Ybx1, Ebpl,
Yipf5, Fh, Il6r, Dcn, Dnajb9, Taldo1, Mdh1, Acaa2, Gcgr, Pgrmc1, Fabp2, Cyb5a, Uqcrc2, Pfdn1, Itih4, Rab5if, Itpa, Auh, Fkbp5, Ndufa10l1, Cmbl, Hoga1, Hprt1, Nek7, Fkbp11,
Suclg1, Ppa1, Mrps35, Tmem97, Slc25a3, Sephs2, Tpt1, Pcca, Dusp11, UGT1A6, Tspan12, Atp5pb, Kynu, Nr1i2, Nupr1, Tat, Manba, Sdf4, Slc37a4, Ube2l6, Sod1, Ppcs, Timm13, Cyp3a9, Slc31a1,
Ran, Stt3b, Rraga, Usp18, Slc25a25, HSD3B, Creg1, Polr2g, Tfrc, Cd302, Akr1a1, Osbpl9, Lrpprc, Prdx2, Atp5mc1, Rps10, Pck1, Dgat2, Cdc50a, Msrb1, C4bpa, Sec22b, Shfl, Agt, Cyp3a23-3a1,
Icam1, Mbl1, Copb2, Irak1, Acaca, Cdc42, Cpt1a, Fmo3, Arf4, Psmd4, Micos10, Tmem50a, Slc6a13, Vps29, LOC679725, P4hb, Psmd2, Psmg1, Apoa1, Urah, Slc27a2, Nipsnap1, Prdx1, Tmed2, Psmc5,
Psmb3, Cycs, Gamt, Tubb4b, Cib1, Gnmt, Trappc6a, Smim14, Atp5f1d, Trappc1, Ppp1r3c, Dhdds, Ndufa5, Adora3, Ssr2, Tmem14c, Cyp3a18, Ndufv2, Ndufs2, Stat3, Popdc2, Sdhb, Ddx6, Cert1, Etf1,
Psmb2, Rnf139, Thnsl2, Nme2, Cdo1, Os9, Rnf8, Vdac3, Hadh, Myo1b, Havcr1, Ak3, Cyp2c11, Psmc1, Degs1, Ssna1, Cpd, Serp1, Klc4, Sec11c, Scp2, Gfm1, Bnip3l, Serpina10, Mxd4,
Uqcrh, Mrpl17, Vkorc1, Grpel1, Ftcd, Sult1a1, Ccdc47, As3mt, Farsb, Pgcka1, Nrbp2, Adi1, Ldha, Prodh1, Khk, Ppp2r5e, Psma1, Cmpk1, Arg1, Sult1b1, Tarbp2, Gna15, Gckr, Timm23, Nlgn2,
Gdi2, Azgp1, Ndufb5, Mtch2, Pdia4, Atp5mf, Exosc5, Cdkn1a, Hspa8, Pdk1, Stap2, Hsd17b12, Oas1k, Psma2, Prkar2a, Cxcl1, Gsta2, Acox2, Atp5po, F5, Ca5a, Ethe1, Mtss1, Arpin, Alcam,
Wbp1l, Vtn, Copz2, Apcs, Pfkfb1, Pgk1, Atp5f1c, Tmem205, Rex1bd, Bkgd, Reep6, Mdh2, Cyb5b, Gda, Psmb7, Fgb, Sar1b, Tsc22d3, Zfp354a, Crem, Prkaa2, Foxa1, Gys2, Hsd17b6, Nptxr,
Upb1, Pgam1, Mrpl18, Swi5, Mat1a, Ube2b, Slc39a4, Mst1, Bsg, Mal2, Mrpl53, Cideb, Abcb11, Ivd, Cdh17, Fasn, Slc2a5, Proc, Psma5, Ywhah, Hand1, Retreg1, A2m, Serpina3n, Idh3g,
Ahcy, Rpl18, Rps19, Gsr, Ndufb8, Ivns1abp, C5h1orf210, Mfsd2a, Capn15, Acp2, Mcee, Hspa13, Hspe1, Gchfr, Psmd9, Cp, Mpnd, Echs1, Lman1, Tspan31, Nup188, Chpt1, Apoc1, Glyatl2, Dnajc3,
Ppm1b, Ldhal1, C5l1, RGD1561181, Omd, Orm1, Sult2a1, Ube2g2, Stx18, Nedd8, Ndfip1, Selenof, Vmp1, Fbp1, Tacr1, Atp6v1h, Psme4, Psma6, Maob, Ece1, Gprc5c, Dmgdh

Down-regulated or lower (278):
Slc38a3 Ca3 Ces1e Canx C9 Rarres2 RGD1565889 Avpr1a Csad Sypl1 Rps17 Acy1 Rps15 Rbm8a Nit2 Serpina3c Fabp7 Fdft1 Aif1 Mgat4b Insyn1 Cth Snrnp25 G0s2 Sub1
Phlda3 Cops4 Cd74 Asgr2 Gjb1 Lipc Slc66a2 Pex5 Cyp2c6 Map2k5 Baat Hnrnpm Nrep Cnn3 Crot Pmvk Acat1 Prodh2 LOC302085 Fads1 Ammecr1l Mtarc2 Prkd3 Ccdc80 G6pc1
Mrps5 Tyrobp Mgst1 Mif Cdv3l1 Slc19a2 Txn1 Pabir1 Hmgcs1 Ebp Kmo Npc2 Phb2 Apoe Pbld1 Pgrmc2 Notch2 Hsd17b2 Tsku Acadm Tmem150a Stmp1 Id3 Pon1 Gk
Erlin1 Sparc Shmt2 Zfand6 Slc22a18 Sdc2 Dio1 RT1-Da Pyroxd2 Crym Gnpnat1 Hao2 Tsen34 LOC100910973 Cept1 Gars1 Rbp1 Rpl10a Slc25a20 Macrod1 Tmem176a Fbxw5 Fmo5 Ehhadh Ddc
Rpl6 SULT1C1 Gclc Cxcl12 Cyp51 Psme1 Cyp2e1 Nfe2l2 Isca2 Pdia5 Smpd1 Rbbp7 Ephx1 Enpep Apoa5 Hmgn1 Itm2c Gclm Slc25a30 Abca8a Sumo3 Gucy1b2 Akr1d1 Papss2 Rida
Hnrnpk Amacr Smad5 Abhd2 Plekhb1 Ang Slco2b1 Atp5f1a Lgals8 Rexo2 Aldh3a2 Akr7a3 Tst Mvd C1qc Cyp7a1 Cpb2 Csrp1 Msmo1 Tsc22d1 Fads2 Hspa5 Gstt3 RGD1565157 Mlycd
Plg Spcs3 Fahd2a C1qa RGD1564906 Glul Pnp Txnip Gbe1 Nr0b2 Spp2 Psmb10 Ltap1 Stac3 Ccl6 Ankrd46 Dynlt3 Rrp7a Ei24 Pmpca Cpn1 Aox1 Cdh1 Oaf C2
Fcna Anapc11 Aadac Tmed7 Serpind1 Slc10a1 Srsf11 Mpc1 Prph Cyp2c22 Tcp1 Sult1e1 Sert1 C4bpb Lrp1 Rps6 Alad Sccpdh Ces1c Rpl29 Fmo1 Acaa1b Adh1c Clec4f Slpi
Alb Acsl1 Akr1c14 Apoa2 CES5 Gstm1 Gsta3 Cops9 C1s Cldn3 Pah Stmn1 Grhpr Etfb Gck Cyp2a2 S100a16 Cyp1a2 Srd5a1 Amfr Rnase4 Retsat Uso1 Asic3 Acsl4 Cavin3
Osgin1 Dnase1l3 Tram1 Acly Cela1 Reln Arap1 Ugt2b15 Gc Gne Mtarc1 Fetub Pxmp2 Serping1 Selenop Myh9 Wfdc2 Eef1b2 Acadl Hacl1 Clpx Pigr Ugp2 Pitpnb Lage3
Hacd2 Gstp1 Pemt Psmd11 Rpl23 Cisd1 Nsdhl Kctd6 Zfp36l1 Slc22a1 LOC100125365 Rpl39 Acox1 Dhrs3 Cyp4f6 Insig2 Mgmt St3gal6 Fabp1 Inpp5b Dram2 Hp Pecr Klkb1 Adh4
Rpl10 Rdh5
